Gene set: BRD-K33882852_-666_HEPG2_6.0_h_10.0_um
Species: Homo sapiens
Database: Harmonizome dataset LINCS L1000 CMAP Signatures of Differentially Expressed Genes for Small Molecules
Set type: small molecule perturbation
Association: gene-small molecule associations by differential expression of gene following small molecule perturbation
Measurement: gene expression by L1000 assay

Increased expression (69):
- SPRY1 (sprouty RTK signaling antagonist 1)
- CRABP1 (cellular retinoic acid binding protein 1)
- IER3 (immediate early response 3)
- PHLDA1 (pleckstrin homology like domain family A member 1)
- IGL (immunoglobulin lambda locus)
- CHIC2 (cysteine rich hydrophobic domain 2)
- JUNB (JunB proto-oncogene, AP-1 transcription factor subunit)
- GEM (GTP binding protein overexpressed in skeletal muscle)
- ID1 (inhibitor of DNA binding 1)
- MT1H (metallothionein 1H)
- MYC (MYC proto-oncogene, bHLH transcription factor)
- ALDH1A3 (aldehyde dehydrogenase 1 family member A3)
- OASL (2'-5'-oligoadenylate synthetase like)
- HES1 (hes family bHLH transcription factor 1)
- MT1E (metallothionein 1E)
- SLC75A1 (solute carrier family 75 member 1)
- MT1G (metallothionein 1G)
- CXCL11 (C-X-C motif chemokine ligand 11)
- SEC14L1 (SEC14 like lipid binding 1)
- SERPINE1 (serpin family E member 1)
- FOSL1 (FOS like 1, AP-1 transcription factor subunit)
- BST2 (bone marrow stromal cell antigen 2)
- CD55 (CD55 molecule (Cromer blood group))
- CFD (complement factor D)
- IFITM1 (interferon induced transmembrane protein 1)
- CCN1 (cellular communication network factor 1)
- ACKR3 (atypical chemokine receptor 3)
- 1060P11.3
- ID2 (inhibitor of DNA binding 2)
- MAP7 (microtubule associated protein 7)
- SERPINE2 (serpin family E member 2)
- MT1X (metallothionein 1X)
- ADGRG6 (adhesion G protein-coupled receptor G6)
- SOX9 (SRY-box transcription factor 9)
- NR4A1 (nuclear receptor subfamily 4 group A member 1)
- TGFA (transforming growth factor alpha)
- PHLDA2 (pleckstrin homology like domain family A member 2)
- MGP (matrix Gla protein)
- F2RL1 (F2R like trypsin receptor 1)
- MT2A (metallothionein 2A)
- ANXA3 (annexin A3)
- DUSP6 (dual specificity phosphatase 6)
- CADM1 (cell adhesion molecule 1)
- NEBL (nebulette)
- EZR (ezrin)
- SH3GLB1 (SH3 domain containing GRB2 like, endophilin B1)
- CAMK2N1 (calcium/calmodulin dependent protein kinase II inhibitor 1)
- CYRIA (CYFIP related Rac1 interactor A)
- MT1F (metallothionein 1F)
- PHACTR2 (phosphatase and actin regulator 2)
- PROM1 (prominin 1)
- FOSB (FosB proto-oncogene, AP-1 transcription factor subunit)
- MT1HL1 (metallothionein 1H like 1)
- ATF3 (activating transcription factor 3)
- AREG (amphiregulin)
- EGR3 (early growth response 3)
- EGR1 (early growth response 1)
- ZFP36 (ZFP36 zinc finger CCCH-type)
- CD24 (CD24 molecule)
- TGIF1 (TGFB induced factor homeobox 1)
- EIF5A (eukaryotic translation initiation factor 5A)
- SIK1 (salt inducible kinase 1)
- FOXF1 (forkhead box F1)
- ISG20 (interferon stimulated exonuclease gene 20)
- RIGI (RNA sensor RIG-I)
- S100P (S100 calcium binding protein P)
- STK39 (serine/threonine kinase 39)
- IER2 (immediate early response 2)
- MAFF (MAF bZIP transcription factor F)

Decreased expression (40):
- BCHE (butyrylcholinesterase)
- SYBU (syntabulin)
- PCTP (phosphatidylcholine transfer protein)
- PARP2 (poly(ADP-ribose) polymerase 2)
- DMAC2L (distal membrane arm assembly component 2 like)
- FLG (filaggrin)
- DCLK1 (doublecortin like kinase 1)
- CYP4B1 (cytochrome P450 family 4 subfamily B member 1)
- ITGAM (integrin subunit alpha M)
- MAPKAPK3 (MAPK activated protein kinase 3)
- HPGD (15-hydroxyprostaglandin dehydrogenase)
- PAPSS2 (3'-phosphoadenosine 5'-phosphosulfate synthase 2)
- SLC7A7 (solute carrier family 7 member 7)
- LSP1 (lymphocyte specific protein 1)
- NUP62 (nucleoporin 62)
- MXRA5 (matrix remodeling associated 5)
- PLAGL1 (PLAG1 like zinc finger 1)
- UNC119B (unc-119 lipid binding chaperone B)
- ARID5B (AT-rich interaction domain 5B)
- PTP4A2 (protein tyrosine phosphatase 4A2)
- KCTD12 (potassium channel tetramerization domain containing 12)
- POLE2 (DNA polymerase epsilon 2, accessory subunit)
- ANKRD10 (ankyrin repeat domain 10)
- ALOX5 (arachidonate 5-lipoxygenase)
- CD14 (CD14 molecule)
- METTL3 (methyltransferase 3, N6-adenosine-methyltransferase complex catalytic subunit)
- GLS (glutaminase)
- TMEM45A (transmembrane protein 45A)
- GJA1 (gap junction protein alpha 1)
- SERPINA1 (serpin family A member 1)
- PRKCA (protein kinase C alpha)
- FASTKD5 (FASTK mitochondrial RNA regulator 5)
- HSPA2 (heat shock protein family A (Hsp70) member 2)
- VCAN (versican)
- SPINK1 (serine peptidase inhibitor Kazal type 1)
- MAGED1 (MAGE family member D1)
- MAFB (MAF bZIP transcription factor B)
- CAST (calpastatin)
- TSEN2 (tRNA splicing endonuclease subunit 2)
- ZNF302 (zinc finger protein 302)
